Gene list: GCG
Species: Homo sapiens
Database: Harmonizome dataset LINCS L1000 CMAP CRISPR Knockout Consensus Signatures
Description: glucagon. The protein encoded by this gene is actually a preproprotein that is cleaved into four distinct mature peptides. One of these, glucagon, is a pancreatic hormone that counteracts the glucose-lowering action of insulin by stimulating glycogenolysis and gluconeogenesis. Glucagon is a ligand for a specific G-protein linked receptor whose signalling pathway controls cell proliferation. Two of the other peptides are secreted from gut endocrine cells and promote nutrient absorption through distinct mechanisms. Finally, the fourth peptide is similar to glicentin, an active enteroglucagon. [provided by RefSeq, Jul 2008] (NCBI Entrez Gene Database, 2641)
Link: https://ncbi.nlm.nih.gov/gene/2641
Set type: gene perturbation
Association: gene-gene associations by differential expression of gene A following perturbation of gene B
Measurement: gene expression by L1000 assay

Increased expression (249):
HSPA1A, KRT18, CXCL10, NNMT, ALDH1A1, C1QB, CD163, SERPING1, CXCL9, MAGEA3, VSIG4, C1QA, AZGP1, TNFSF10, NIBAN1, HSPA6, KRT14, IDO1, DEPP1, SYNM, SOX11, PIP, GBP1, CRYAB, GPX3,
EIF5A, AQP1, CXCL11, ZNF91, FABP4, PXDC1, NKX3-1, CHI3L1, PPP1R15A, A2M, CD36, TFPI2, HMOX1, GIMAP4, TNFAIP6, PFKFB3, INPP4B, F3, AKR1C2, POLR2D, LGALS3BP, PTN, AKR1C1, ANKRD10, KRT7,
PLBD1, PSCA, LTF, CYBB, MMP7, KRT17, MIA, POSTN, SUPV3L1, OXTR, NUCB1, MAGEA12, VTCN1, SLC6A8, KRT5, IGSF3, RGS1, JCHAIN, UROD, E2F2, SH3TC1, MS4A4A, GNA11, JUP, DYNC1LI2,
BHLHE41, GIMAP6, HEY1, FOLR1, PLK2, AIM2, COL9A2, ADIPOQ, H2BC12, MT1M, FMO2, MAGEA4, NES, FOSB, OSBPL10, NUPR1, KIF5B, ACP2, AKAP12, IGFBP2, PON3, KRT23, EFNB2, DRAP1, SAMSN1,
PLEKHA5, PPP1R1A, TMEM140, COCH, AREG, FN1, MET, STAB1, BBX, GAREM1, FRS2, C3, GALNT14, ANGPTL4, CHAC1, CCL8, ATP6V0E2, MBL2, SOX10, TIPARP, CFB, ROPN1B, MLF2, LGALS8, WARS1,
SERPINB5, MX1, GSDME, UBE2L6, PBXIP1, MYC, IGLL1, ATG101, PLAAT3, KRT8, HMGCS2, GRN, ELF5, TSPO, RGS5, AK1, GTPBP2, MAP3K8, MFAP2, APOL1, WDR13, ALOX5, EFNA1, RAB14, YTHDF1,
WFDC2, KRAS, LIMCH1, MARCHF6, HSPB8, CSRP1, CFH, CD59, DCHS1, KRT15, SLC7A5, DAPK1, PLIN1, RYR1, RNASE1, PLEKHF1, DNAJA3, ADD2, TRIB3, U2AF2, REXO2, PNKP, MAGEA1, AMH, TLE5,
PARP12, ARPP19, PSMD2, LY6E, VAMP8, GLUL, TIMP4, FABP5, PPFIBP1, TCN1, BMP2, USP47, CDC20, AMIGO2, TGM2, TTC17, XAF1, GUCY1A1, PTHLH, GDF15, CP, GNG11, ARHGEF2, RAI14, LY96,
RGL1, WBP11, MEIS2, KEAP1, S100A4, RSAD2, RTN1, ADAMTS1, RTP4, CPM, TRIB1, ABL1, POLR2E, FAM13A, NCSTN, PDK4, CITED1, EREG, SPAG6, SNRPB, LTBR, DROSHA, TYMP, PAGE1, EML3,
TNFRSF1A, PPIE, ZBTB16, CDC34, CTSB, SDC4, IFIT3, TNFRSF21, SLCO1B3, IGF2R, SLPI, DERA, APOLD1, NDUFS6, PNMA2, CLEC7A, RBCK1, CNPY3, PPP1R3C, STC2, SERPINE1, FADS3, CD151, PMEPA1

Decreased expression (250):
SNAP25 BEX1 SYT1 LAMP5 PEG3 CLCA1 CEP15 NFATC3 SH3YL1 ENPP2 GUCY2C PTCH1 CHGB UGT2B17 ATXN1 RAB25 ESR1 FABP1 DNAJC15 MYBL1 DCPH1 HOPX THBS1 HSD11B2 CLEC11A
THY1 LEFTY1 MYCN SLC25A5 IMPDH2 SKIC8 CALD1 SNHG32 RMND1 S100A7 CDC42EP3 STMN2 PAPSS2 S100A14 RAB23 DNAJC12 VSNL1 MMP12 RGS10 CNOT8 ANXA6 NAP1L3 DAXX ME2 PSD3
RPS4Y1 TSPAN7 UGT2B15 GREB1 GSTM3 AOC1 CCNG1 DEFA5 TDP1 HEPH RAMP1 OLFM1 COL21A1 GJA1 NUDT11 ACTA2 SERINC5 FNBP1 DDHD2 ZNF185 PTGDS FAM216A COLEC11 PTGER2 SORD
CEACAM5 ESD PSAT1 POLG2 ASS1 UQCRC2 ACOX2 IGFBP5 TMEM38B INSIG1 RPS5 ADI1 CLDND1 PCYOX1L C7 NPM1 SLC25A46 L1TD1 PID1 ZNF277 ATP5PD TWSG1 CXCL12 DEFA6 ASF1A
OSR2 SDC2 DMD RIOX2 GLTP NPTX2 HAL MAB21L2 CDCA4 ATG3 CLDN10 ITM2C LGR4 PDGFRA ZG16 EMP2 MAP2K6 SPINK5 LLGL2 MDFIC DLD IRS1 SLC1A1 OPN3 IARS2
DCP2 CCNA2 FKTN NFYB CYP27B1 TRMT13 TBP CDH11 TAF12 REG3A PTGES MYB SLC25A6 PDE1A RHOA CCNE2 PCCA DYNLT3 PALLD FAT4 HOXC6 SPTSSA JPT1 RANBP9 FUBP1
CRIP1 EIF4B HPGD PLAU CEMIP UBE2A CYP1B1 GPA33 BACE1 EPB41L4B C14orf132 RASA4 PKP2 TCTN1 PANK3 DKK1 TMEM168 SRP72 KDM5D TIMM9 B3GNT1 RPS6KA1 FGFR2 AZIN1 ZNF217
OGDHL ACAT2 RAB32 ARPC5 METRN TRAM1 GREM1 FLNA NEIL3 EXO1 NFE2L2 DMXL1 NDP GMDS WASHC4 STK10 MRS2 CAMLG PDE8A GALNT12 PPP3CA TPM4 MPO FAS GSE1
CPT1A ALDOC MATR3 SLC39A4 CEP68 DNAJC6 PLGRKT ZFP36L2 ASH2L LIPT1 EGLN3 FGF13 ADK AMZ2 ZFYVE21 GPRASP1 ANKRD28 WNT5A AKAP11 BPHL PHKG2 ADPRM CPE TMT1A SDHD
SCAMP1 FERMT1 NR3C1 PTGER3 RCN2 GNAQ SEMA3B CRYZ RLIG1 ZDHHC6 MRPL36 PLK1 HNRNPF UBE2C DMBT1 RAB33A SPINK4 TSEN2 PDZRN3 NEMP1 NREP TLCD3A LTB TDP2 EPHA3
